Organism: Homo sapiens
Source: Harmonizome dataset LINCS L1000 CMAP CRISPR Knockout Consensus Signatures
Set type: gene perturbation
Association: gene-gene associations by differential expression of gene A following perturbation of gene B
Measurement: gene expression by L1000 assay

Increased expression (250):
PEG10, S100A2, DSP, KRT17, SNAI2, KRT14, TIMP3, AMDHD2, GJA1, MMP9, GNAS, EMP1, PERP, CDH11, GPNMB, NEAT1, CRABP2, KRT16, LOX, MMP11, CNN3, CALD1, PLS3, HTRA1, CXCL9,
KRT5, NVL, POSTN, CD40, ZDHHC6, MET, KRT19, COMP, CEL, RIN2, GAS1, KRT15, TFRC, LOXL2, PLK2, CTSK, CST6, DUSP2, ASPN, FST, TCEAL9, LRRC15, BTG3, WASF1, SDC2,
PDCD10, CTNND1, SCGB1D2, COL5A1, SPON2, NXN, SERPINB5, PLXNA1, AMIGO2, SLPI, EXT1, SGCE, COL6A2, MEST, PDGFRA, INHBA, XIC, CHI3L1, INHBB, H1-2, SERPINF1, FTH1, MEIS2, SCGB2A1, ANXA4,
PLAAT4, ENC1, COL10A1, RGCC, ANPEP, COLEC12, NUPR1, TACSTD2, LDOC1, CTSV, SFN, VTCN1, HNMT, TMEM45A, COL16A1, LUM, TMPRSS4, CLDN4, MXRA5, SH3GLB2, CD9, REXO2, CLEC2B, PITX1, CTSD,
CP, LGR4, MTRR, PLAAT3, SGK1, PIK3CA, SPRY1, WSB1, TMEM126B, RTN2, EHF, AGAP1, KRT8, LAMP5, COL6A3, TFAP2A, GOLGA8A, OSBPL3, HOXB2, KRT23, CXCL10, SERPINB8, GBP1, CXCL14, SMAD7,
RGS4, PANK3, SLCO4A1, IFITM3, PAX5, MPC2, PPL, NOTCH1, ZFP36L1, UXT, ASPH, PTMS, RIPK4, MPZL2, LAMB3, SMYD3, MMP1, DNAJA1, WLS, LDHA, KRT6B, LYPLA1, LIMCH1, TM4SF1, DNMT3A,
KRT7, TYMP, RCAN3, COL6A1, PLEKHM1, AKAP9, RBFOX2, CCNL2, POU2AF1, LSS, PSD3, PRELID3B, IGFBP1, CCNA2, GPR88, ZNF331, LAMB1, NRGN, RGS16, NUAK1, G0S2, GADD45A, SCPEP1, TYMS, NPM3,
PFN2, MOSPD1, RHOD, ZNF395, SDC1, RGL1, THBS1, RFTN1, GRK2, LYPD3, ZNF83, THBS2, TBC1D9, DUSP11, PALLD, THY1, SERPINB2, NELL1, CTSZ, KLHDC3, ASAP2, CACNA1A, ADAM9, MECOM, GLO1,
ACSL4, PRKCI, FAM3C, MAPK6, TCL1A, DDX3X, CD52, IL1RN, PDLIM7, GRAMD2B, USP25, CALML5, DNMT1, BUB1B, CD22, PCOLCE, GNG11, PKM, TMEM165, STK26, NT5E, HPGD, SOX9, GLS, NINJ2,
LUC7L, PDE4DIP, SULF1, KLK5, CAPN15, MACROH2A1, SLC38A1, RAPSN, TPST2, ADAMDEC1, HLA-DQB2, SKIC2, TFPI2, MIR22HG, SEMA3C, MFAP2, RECQL, MGAT4B, SERPINH1, DDAH1, BGN, TCF4, CELSR1, PAPSS1, PLA2G7

Decreased expression (250):
GAPDH, COQ8A, HBB, TFF1, CASP10, CLU, AQP1, TFF3, FGF13, EIF1AY, ERAP2, RPS4Y1, TM9SF3, CNOT4, MT1F, TCIM, SORBS1, CST3, KDM5D, MT1X, LGALS13, RARRES1, KYNU, HSPB8, DES,
SYNGR3, SELL, PUF60, TARP, ASCL1, RNASE2, ACKR1, CXCL12, CEACAM5, SLC27A2, PADI2, TCF7, PRUNE2, CSGALNACT1, FABP7, MT1H, WFDC1, PIP5K1B, RNASET2, NRCAM, MT1HL1, SNCA, KCNJ16, SRPX, CHRDL1,
NME4, ALDH1A1, FAR2, PLA2G2A, ATP5MC2, GPM6B, AGTR1, MT1E, MT1G, VWF, MPO, NEFH, CFD, MAL, NLGN4X, ATP1A2, TENT5A, GPM6A, PCSK1, KBTBD11, ABCG2, MYH11, TADA2A, NTS, CXCL5,
OXTR, IGF1, FGFR1, TIMP4, PSAP, TXNIP, PTPRN2, PCDH9, KRT20, GNA14, SYT1, ATP10B, RNF167, CDH2, NRN1, CDH17, DIXDC1, SNX11, MAP7, SLC15A2, FHL1, SLC22A4, GPX2, AKAP12, NRIP3,
LY86, NPIPB3, NIBAN1, LDB3, C8orf33, ATP8B4, TGFBR3, PROM1, AKAP7, ZNF721, LINC00623, ALCAM, FAXDC2, MT1M, RETREG1, RNF125, CTSS, FBLN5, PELI2, CD93, GPA33, EPHB2, S100B, NR2F2, PTHLH,
APOLD1, NOVA1, HBD, SELPLG, GAP43, CASP2, PCP4, CHGB, PHLPP1, FAM107A, PAK1, UCHL1, CNR1, LAGE3, TRMT2B, AMACR, DACH1, ACTC1, SYNM, TRIM14, GLDC, EIF5A, NOTCH2NLA, ZNF652, BMP6,
TSPAN7, NPY1R, LMOD1, NTRK2, SLC12A2, TRH, ATP8A1, ATP8B1, DLK1, DNAJC6, DNAJC12, PMP2, LRP4, PBX1, UQCRH, CYBA, COLGALT2, GYPC, ITM2A, JADE1, COX15, MUC2, MYB, CREB3L2, CALCA,
KAT7, ITK, IL33R, ARHGAP15, EEF1D, ANO10, USP7, ITGA7, KIF5C, ZBTB20, COX5B, PRKCQ, EIF4EBP1, CRYBG1, GLB1L2, RPH3AL, LARS1, CLCA1, ERGIC3, RAB11FIP1, LMCD1, RELN, CCR2, CYP2B6, PDE4D,
FLT3, JARID2, QKI, R3HDM2, PLN, CYP1A2, ELANE, GATD3, CD1E, RETREG3, APOD, EDNRB, BEX1, AHSP, NEBL, AFF1, BCAS1, OLFM4, TMEM100, MRPL33, DIRAS3, IL33, NAP1L2, IFITM1, OLFM1,
TTC39A, SPARC, GTF2H2B, ACE2, NES, QPRT, TPK1, ABCB1, SORL1, CRYAB, COX4I1, TXNL4B, DHDDS, HERC5, ACAA1, RMND1, DEFA6, ADD2, ZFP36L2, CYC1, SORD, TKTL1, PRKCH, NCAM1, IL15

Gene list: SLC26A3
solute carrier family 26 (anion exchanger), member 3. The protein encoded by this gene is a transmembrane glycoprotein that transports chloride ions across the cell membrane in exchange for bicarbonate ions. It is localized to the mucosa of the lower intestinal tract, particularly to the apical membrane of columnar epithelium and some goblet cells. The protein is essential for intestinal chloride absorption, and mutations in this gene have been associated with congenital chloride diarrhea. [provided by RefSeq, Oct 2008] (NCBI Entrez Gene Database, 1811)
Link: https://ncbi.nlm.nih.gov/gene/1811
